PABPC3
Homo sapiens, CM4AI KOLF21J CRISPRi Gene Perturbation Atlas, Harmonizome

Up-regulated genes (219):
ACBD7, ACVRL1, ADAM18, AKIRIN1, AKR7A3, ALDH3A1, ALDH3B1, ALOXE3, ANKRD30B, ANKRD40CL, ANO3, ANXA1, ARFIP1, ART1, ASB12, ASIC5, ATP1A4, ATPAF1, BDKRB2, BHLHA9, BHMT2, BMP3, BMPER, BPIFC, BTNL9,
C16orf78, C17orf113, CACNA1G, CALHM1, CARS1, CBX8, CCL5, CD300C, CDC42EP3, CEACAM16, CFAP206, CH25H, CLDN2, CLDN22, CLEC18B, CLEC7A, CMPK2, CORO6, COX6A2, CPEB2, CPHXL2, CTAG2, CUZD1, CYFIP1, CYP4A11,
DBX2, DCST1, DHRS9, DUSP23, DUSP9, EDDM3A, EGFR, EIF3D, ELAVL4, ELOVL3, EPS15L1, EZHIP, F2RL3, FAM117A, FAM131C, FAM167A, FAM180B, FATE1, FHIT, FOLR1, FOXN2, FOXR1, FYB1, GAD2, GALNT5,
GARIN6, GDPD3, GGTA1, GOLM1, GP1BB, GPATCH1, GPR52, GRIA2, HAL, HAPLN1, HBA1, HEPH, HEPN1, HMX1, HRCT1, HRG, HSPB9, HTR4, IFITM10, IGSF22, IL10RA, IL18R1, IRAK4, ISM2, KCNRG,
KCNU1, KISS1, KLK15, KPNA7, KRT86, LAMB4, LPIN3, LRRC31, LRRC3C, LRRC71, LVRN, LY6G6D, LY96, LYPD5, MAP3K19, MESD, MGAT4D, MIS18A, MKRN3, MPO, MR1, MRC1, MT1G, MT1X, MT2A,
MUC7, MYH13, MYOG, MYPN, MZF1, NHLRC4, NIPAL1, NIPAL4, NNMT, NOAZFP, NOS1AP, NR2C2AP, NUTM2B, NUTM2G, OAZ3, OLIG2, OR10H3, OR1L6, OR1M1, OR4F17, OR51I2, OR51T1, OR52N2, OR56B4, OTC,
PABPC5, PARP3, PAX3, PCDHB6, PDZD9, PITX2, PLAAT2, PNMA5, PPDPFL, PPP1R42, PRR27, PRR29, PSMD12, PTH2, PTK6, RAMP3, RASSF6, RBBP8NL, RBM15, RBP4, RGS18, SAMD9, SAXO5, SCRT2, SCUBE1,
SDR16C5, SERF1A, SERPINC1, SGCG, SH3BGRL3, SH3TC2, SIKE1, SLC23A2, SLC45A1, SLCO1B3, SLURP2, SPATA22, SPATA46, SPHKAP, STAMBPL1, STAT1, STRIT1, TAOK2, TCF21, TCF24, TDO2, TEKT2, TFEC, TLR7, TMEM191B,
TMEM275, TMEM40, TNFRSF1B, TNFSF18, TRIM42, TRIM66, TSPAN19, TSPAN8, TTBK1, UGT2B4, USP26, VAX2, VCF1, ZG16B, ZNF30, ZNF488, ZNF503, ZNF596, ZNF648
